Adenosine_A-427
Homo sapiens, Harmonizome dataset Tahoe Therapeutics Tahoe 100M Perturbation Atlas

Adenosine perturbation in A-427 cell line (Tahoe Therapeutics)

Set type: drug perturbation
Association: gene-drug perturbation associations by differential expression of gene following drug perturbation
Measurement: gene expression by RNA-seq

Increased expression (100):
- HSP90AB1 (heat shock protein 90 alpha family class B member 1)
- ITGB1 (integrin subunit beta 1)
- HSP90AA1 (heat shock protein 90 alpha family class A member 1)
- ANXA1 (annexin A1)
- MKI67 (marker of proliferation Ki-67)
- OLR1 (oxidized low density lipoprotein receptor 1)
- EEF1A1 (eukaryotic translation elongation factor 1 alpha 1)
- YAP1 (Yes1 associated transcriptional regulator)
- TPM3 (tropomyosin 3)
- RRM2 (ribonucleotide reductase regulatory subunit M2)
- HSPA8 (heat shock protein family A (Hsp70) member 8)
- ERO1A (endoplasmic reticulum oxidoreductase 1 alpha)
- EEF2 (eukaryotic translation elongation factor 2)
- UAP1 (UDP-N-acetylglucosamine pyrophosphorylase 1)
- RAB7A (RAB7A, member RAS oncogene family)
- JMJD1C (jumonji domain containing 1C)
- MMP12 (matrix metallopeptidase 12)
- SCD (stearoyl-CoA desaturase)
- ASPH (aspartate beta-hydroxylase)
- SRRM2 (serine/arginine repetitive matrix 2)
- RPL3 (ribosomal protein L3)
- IMMP2L (inner mitochondrial membrane peptidase subunit 2)
- RTN4 (reticulon 4)
- AREG (amphiregulin)
- ERC1 (ELKS/RAB6-interacting/CAST family member 1)
- SERPINB2 (serpin family B member 2)
- TMEM41B (transmembrane protein 41B)
- EGR1 (early growth response 1)
- PITPNC1 (phosphatidylinositol transfer protein cytoplasmic 1)
- EIF4B (eukaryotic translation initiation factor 4B)
- SPATS2 (spermatogenesis associated serine rich 2)
- AGAP1 (ArfGAP with GTPase domain, ankyrin repeat and PH domain 1)
- PDIA6 (protein disulfide isomerase family A member 6)
- P4HB (prolyl 4-hydroxylase subunit beta)
- WWOX (WW domain containing oxidoreductase)
- LDHA (lactate dehydrogenase A)
- NEBL (nebulette)
- EHBP1 (EH domain binding protein 1)
- MYH9 (myosin heavy chain 9)
- FAT1 (FAT atypical cadherin 1)
- MACF1 (microtubule actin crosslinking factor 1)
- HNRNPA1 (heterogeneous nuclear ribonucleoprotein A1)
- SMC1A (structural maintenance of chromosomes 1A)
- HMGA2 (high mobility group AT-hook 2)
- AKAP12 (A-kinase anchoring protein 12)
- TRA2B (transformer 2 beta homolog)
- RPS12 (ribosomal protein S12)
- DCBLD2 (discoidin, CUB and LCCL domain containing 2)
- ANKS1B (ankyrin repeat and sterile alpha motif domain containing 1B)
- HSPA9 (heat shock protein family A (Hsp70) member 9)
- EIF4G1 (eukaryotic translation initiation factor 4 gamma 1)
- POLR2A (RNA polymerase II subunit A)
- DNAJC5 (DnaJ heat shock protein family (Hsp40) member C5)
- RPS3 (ribosomal protein S3)
- BRD2 (bromodomain containing 2)
- VMP1 (vacuole membrane protein 1)
- PDE4D (phosphodiesterase 4D)
- ANK2 (ankyrin 2)
- NFE2L1 (NFE2 like bZIP transcription factor 1)
- PRELID2 (PRELI domain containing 2)
- SET (SET nuclear proto-oncogene)
- BRD4 (bromodomain containing 4)
- DST (dystonin)
- RPS18 (ribosomal protein S18)
- CALR (calreticulin)
- TUBB6 (tubulin beta 6 class V)
- NHSL1 (NHS like 1)
- HUWE1 (HECT, UBA and WWE domain containing E3 ubiquitin protein ligase 1)
- SYNE2 (spectrin repeat containing nuclear envelope protein 2)
- BNIP3L (BCL2 interacting protein 3 like)
- HIVEP2 (HIVEP zinc finger 2)
- PDGFC (platelet derived growth factor C)
- WNK1 (WNK lysine deficient protein kinase 1)
- MAP1B (microtubule associated protein 1B)
- PRKCE (protein kinase C epsilon)
- HDGF (heparin binding growth factor)
- PNN (pinin, desmosome associated protein)
- MYL6 (myosin light chain 6)
- KDM4C (lysine demethylase 4C)
- NUMA1 (nuclear mitotic apparatus protein 1)
- ANKRD11 (ankyrin repeat domain 11)
- MSN (moesin)
- PKM (pyruvate kinase M1/2)
- EIF3A (eukaryotic translation initiation factor 3 subunit A)
- ACTG1 (actin gamma 1)
- LRMDA (leucine rich melanocyte differentiation associated)
- RNF213 (ring finger protein 213)
- MTAP (methylthioadenosine phosphorylase)
- CCN2 (cellular communication network factor 2)
- APLP2 (amyloid beta precursor like protein 2)
- TNRC18 (trinucleotide repeat containing 18)
- YWHAQ (tyrosine 3-monooxygenase/tryptophan 5-monooxygenase activation protein theta)
- GSE1 (Gse1 coiled-coil protein)
- ARID1A (AT-rich interaction domain 1A)
- SF3B1 (splicing factor 3b subunit 1)
- TBC1D5 (TBC1 domain family member 5)
- NPC1 (NPC intracellular cholesterol transporter 1)
- KMT2D (lysine methyltransferase 2D)
- MSH6 (mutS homolog 6)
- PRRC2C (proline rich coiled-coil 2C)

Decreased expression (100):
VIM GAPDH TMSB10 MYL12B AHNAK CELF2 CLDN1 SLC2A3 RPS24 ALDH1A1 CXADR ERBB4 ARL6IP1 STARD4 BIRC3 MGAT4C RPL35A HSPA5 NAP1L1 TEAD1 RPLP1 TAF1D BIRC6 HNRNPA2B1 ZBTB20
VDAC1 CCND1 DLC1 HSPB1 RPS16 TMEM123 LMO7 GNAS RAB1A DHX36 FBXO11 RPL8 FTL NF1 SLC7A11 RPL19 CDK6 EIF1 KDM3A PTMA TPT1 RPL27A SYT1 SNCA ADGRG6
MARCHF6 ATP5F1B PPP2R2A SLC25A36 OXR1 DPYD NEK7 MDM2 ZNF804A PCDH7 PCNP VAPA WDR45B PUM2 SLC38A1 EIF4A2 SLC38A2 TMEM131 PJA2 IFIH1 CCT4 NPR2 RPL32 RTN3 NPEPPS
USP15 CNOT2 BTG3 RPS27A RPLP0 CRISPLD1 HERC4 ARID4B NPM1 MLLT10 DKK1 TRA2A MKLN1 RPL12 CD2AP TSC22D2 RAD21 CCNI RLF EDN1 S100A6 LOC112694756 HMGB2 TRPM7 NFAT5
